Gene list: SPATA2L
Species: Homo sapiens
Database: Harmonizome dataset LINCS L1000 CMAP CRISPR Knockout Consensus Signatures
Description: spermatogenesis associated 2-like.  (NCBI Entrez Gene Database, 124044)
Link: https://ncbi.nlm.nih.gov/gene/124044
Set type: gene perturbation
Association: gene-gene associations by differential expression of gene A following perturbation of gene B
Measurement: gene expression by L1000 assay

Increased expression (250):
CASP2, IFI6, GAPDH, THBS2, IFI27, CXCL12, NRN1, CXCL14, HNRNPL, SERPINB2, AK4, FABP7, EIF2S3, TFPI, NPY1R, SSR3, S100A9, F2R, TYRP1, ASPN, FST, ARID4A, S100A7, IL1RN, PHLDA1,
SPARC, FABP4, DEFB1, HBB, KRT13, F2RL1, ATF3, CSTA, CXCL8, ACTA2, C1orf54, RAMP1, SPARCL1, OSTF1, KRT19, AMDHD2, ACTG2, RGS4, RGS5, IFI44, THBS1, PLAT, LHFPL6, CSRP2, HOPX,
RBM3, ISG15, S100A8, CHEK2, NUTF2, IFIT1, TPM4, RPL36, SKAP2, IL1RAP, NDN, MMP11, KRT23, LPAR1, SYNGR3, PI3, AKR1B10, SLA, RNF125, MEN1, FGFBP1, MAL, UBE2E3, MREG, DDIT3,
OASL, IKZF1, CD34, LPAR6, TNIP1, FABP5, LY6D, SPINK2, SNX10, HOXB7, PECR, SPINK1, LMO2, ARG1, SELENOP, PLGRKT, DUSP11, PCOLCE2, SMAGP, CTNNB1, LSP1, ECM1, CLEC3B, GATM, IFIT3,
PRKCQ, MMD, ADAT1, LDB2, LINC00623, MMP9, EVI2A, TBXA2R, SRPX, CLEC2B, MAB21L2, SPRR1B, CALML3, PCSK1N, SLC47A1, IFI16, ELK3, XAF1, SRPX2, OAS2, NKG7, DEFA4, EDN3, DEPP1, RCAN1,
A2M, SKP1, COXFA4L2, NCALD, MX2, ADM, GPX2, CCNB1IP1, COMMD8, ADA, COL3A1, RPA3, JPT1, CD53, CST7, ACSS3, CRYL1, RRAGD, PMEL, IFITM3, DNMT3A, TIMM8B, GGH, PLN, PRDX4,
TXN, TNFSF4, HERC5, GPR65, TPBG, ARHGAP15, COL15A1, IFIT5, FEZ1, SERPINB1, CRK, S100B, MRPL19, MUC5AC, OAS1, GNLY, LCN2, PDZK1, TKTL1, FSTL1, MYO1C, AKAP12, TRIM16, SERPINF1, MDH1,
NT5E, ACSL4, NHS, CD248, SNHG32, PALLD, FRZB, EIF5A, MX1, ATP6V1H, TM4SF4, PLIN3, CCL5, KYNU, GUSBP3, ARPC5, ACKR3, MOXD1, AFP, RGL1, PNMA2, SH3GLB1, CDCA4, UGT2B28, HAL,
GCA, KLK8, ISG20, EMP1, SPRR1A, MAPT, IFI44L, TRH, CRABP1, SRPRB, SH2D1A, ABHD6, MRPS16, STEAP1, SPINK5, HTR2B, COX7B, KRT5, PTGER4, UGCG, SMU1, COG7, GPC3, CHCHD2, PIGP,
TRMT2B, STT3A, NQO2, MUC5B, LRRC17, COL6A3, PPID, PHF11, TMEM50B, PLSCR1, IL2RG, S100P, POSTN, ALDOA, MYL12A, GAS1, LYPLA1, TMEM176A, IMPA1, IFITM2, MXRA8, MT2A, CAMP, IGF2BP3, BHMT

Decreased expression (249):
USP7, MAP7, SIRT3, ID1, SLC38A1, TGFBI, SLC26A2, PRKCA, TMPRSS2, TPSAB1, CHI3L1, GNA11, ZBTB18, MAP3K5, CYP2B6, TM9SF3, PHACTR2, SFTPA2, EXPH5, AKR1C3, CUX1, CTBP2, FAM13A, CHKB, DYNC1LI2,
ZBTB38, SCGB1A1, SPOCK1, MAMLD1, CPA3, OSBPL10, CDS1, CD55, STK26, ARL4A, NDNF, TXNIP, PRKCZ, CLGN, SIK1, REEP1, SFTPB, EPHB2, CDH17, MED13, ZDHHC6, PDXDC1, IQCK, APLP2, FIS1,
RABEP2, NOTCH2, ALDH2, TIMM22, TOB1, SGMS1, KMT5B, PBX3, NAV2, KIF5B, NUDT4, KCNN2, CDC42EP3, WT1, NME4, ALOX5, PROS1, MET, DOCK9, SLC35D1, PAEP, BASP1, STEAP3, CRYM, NKX2-1,
AMIGO2, CXCL13, HDC, TFPI2, SLC7A8, ADCY9, PAWR, USP47, C1orf56, MICAL2, TPD52L1, PDE10A, ARNT2, BMP2, CSGALNACT1, MYB, INPP5A, MED1, PPFIA1, GAREM1, RXRA, UGT8, NKX3-1, RRN3, PFKM,
NACC2, IFT57, MID1, TMEM158, KLF5, ABCC4, SEMA3C, HLA-DQA1, SETD6, SNTB2, BTG1, ITPR3, UBE2S, SIDT2, MXD4, COL4A3, H1-0, KLK2, ANOS1, LUC7L3, BTG2, CHD8, ITGBL1, HGSNAT, KLHDC10,
DPP4, ARHGAP44, TBL1X, TOB2, PDCD4, DACH1, ACSL5, EML3, NECTIN3, ZC3HAV1, RUFY3, SLC7A7, SLC34A2, ZNF711, MYO10, CACNA2D2, DNAJA3, KRT7, SPON1, INSR, DSE, CYP39A1, CHST2, MARCHF8, YBX3,
STAG2, HAVCR1, WNK1, NAA15, MLLT3, HMOX1, PCDH9, SLC18A2, PCCA, DDAH1, GSPT1, USP12P1, TSC22D1, STUB1, PIEZO1, ATP8A1, PMEPA1, DHCR24, CHPT1, NNMT, TBC1D12, NUMA1, AKR1C1, ZBTB20, MSLN,
TRPS1, CRTAC1, NOTCH2NLA, CWH43, SLC30A1, DTX4, NLGN4X, PCP4, FTH1, NME3, CELSR1, ABAT, PTMS, SMARCC2, SFTPD, CBX5, LZTFL1, AZGP1, CAPG, PTPRD, SPAG1, MGRN1, ROGDI, OPN3, RALGPS1,
MYO6, LEPROT, YES1, AK1, ADGRA3, CD151, PLXNB2, EFNB2, SLC44A4, DEGS1, MTMR3, TOX3, CD9, CBX1, SELENBP1, ZNF331, CNOT4, DNAJC16, HDAC4, LRRC59, TMC5, CGA, CEP70, GPRC5B, SUOX,
CD4, RTN4, CDK19, RAB40B, AXL, IL27RA, EPHX1, NUCKS1, FEM1B, GPR17, STEAP4, MYOF, RHOBTB3, HSD17B6, MPPED2, ABCA3, CAMKK2, HMGN5, IRX5, WFDC2, ARG2, ETS2, EPHX2, CYP1B1
